# Expression Profiles Cd4Low Hla-G GSE109844 1

Organism: Mus musculus
Source: Enrichr library RNAseq Automatic GEO Signatures Mouse
Set type: genes differentially expressed between conditions of a GEO RNA-seq study

Up-regulated or higher (250):
Abcb8, Abhd2, Abl2, Acly, Adm, Ahnak, Amigo3, Ammecr1, Ankrd33b, Anks3, Ankzf1, Anxa11, Aopep, Ap4b1, Apoe, Arhgef4, Arnt, Atp2b1, Atp7a, Axl, B4galt5, Bach1, Bbc3, Bend4, Bhlhe41,
Blk, Brd8, Cacfd1, Capn15, Cbarp, Ccdc186, Ccdc85c, Ccnl2, Cd28, Cd72, Cd81, Cdc42bpg, Cdh24, Chpf2, Chsy1, Clk1, Clk4, Cpsf1, Creb3l2, Cxxc1, D630044L22Rik, Dip2b, Dnajc14, Dop1b, Dtx1,
Dtx3, Dusp1, Dyrk1a, Ece1, Efr3b, Ehd3, Eid3, Emc1, Emp1, Eno2, Eomes, Epm2aip1, Ercc2, Exd2, Fam167a, Fam168b, Fam43a, Far2, Fbxo3, Fbxo30, Fbxw11, Fibcd1, Fndc9, Fnip1, Fosb,
Fosl2, Galnt4, Gclc, Gcn1, Gdpd3, Gm10163, GM10434, Gm11688, Gm12191, Gm13394, Gm13835, Gm13889, Gm15583, Gm15602, Gm15710, Gm17971, Gm18828, Gm20431, Gm21992, Gm28041, Gm29609, Gm3752, Gm45234, Gm5819, Gng4,
Gnl3l, Gpcpd1, Gpnmb, Gse1, Gtpbp2, Gzmb, Hbs1l, Hic1, Hinfp, Hipk1, Hnrnph1, Hnrnph3, Hps5, Igkv12-89, Igkv4-80, Il12rb2, Il4ra, Il9r, Ildr1, Inpp4a, Ip6k1, Iqgap1, Irs2, Itgav, Kansl3,
Kcnh4, Kcnq5, Klf10, Klhl26, Klri2, Leng8, Lnx2, Sap25, Lrrc8a, Ltn1, Luc7l, Mafg, Map1s, Map3k1, Mapk14, Mcu, Med13l, Mettl25b, Mid2, Mink1, Mreg, Myo1c, Ncf4, Ncs1, Nectin1,
Nfkbib, Nhlrc2, Nhsl3, Nmt2, Noct, Npepl1, Nrp1, Nxf1, Ogt, Otub2, Pakap, Palld, Pan3, Per2, Perp, Pik3ap1, Plau, Plcg2, Plekha1, Plekhb2, Polg, Pou2af3, Prkab2, Prrg4, Psd4,
Pygm, Rab11fip3, Rabep2, Rad54l2, Ranbp6, Rasgef1a, Rasgef1b, Rbpj-ps3, Renbp, Rfx1, Rmnd5b, Rnf215, Rpl10a-ps1, Rpl15-ps3, Rpl3-ps1, Rps2-ps10, Runx2, Sack1g, Scd1, Serinc5, Sf3b1, Sgsm2, Sh3bp5, Shisa8, Sidt2,
Sik1, Slc25a30, Slc26a11, Lat2, Slco4a1, Smad3, Spib, Spns1, Styx, Tbc1d22a, Tbk1, Tent5c, Tgfbr2, Thap6, Tmem184b, Tmem259, Tmem265, Tmem268, Tmem87b, Tnfrsf13c, Tomt, Tpm1, Traf7, Trav11d, Trbj1-7,
Tsc1, Tuba3a, Tubgcp6, Twsg1, Ube2o, Ubfd1, Ubp1, Ubr2, Ubxn7, Usp48, Vasn, Vmn2r96, Vps37b, Wdr83, Xlr3b, Yipf2, Zbtb17, Zbtb32, Zfp266, Zfp592, Zfp68, Zfp827, Zfp850, Zfp956, Zscan18

Down-regulated or lower (250):
Psmb9, GM17555, GM21833, Ighv3-6, Themis2, Pax9, Il17f, Nr1i2, Itgam, Cep162, Timp3, Fkbp9, Me3, Dnal1, Gvin2, mt-Nd3, Ift80, Cxcr2, Kcnj2, Igkv4-90, Necab3, 4930465K10Rik, AC182748.3, Flrt2, IL1F9,
Il17a, Ighv1-26, Napsa, Gm29216, Kcnk6, Gm45038, Cd300ld, Ly6a, Pkib, Pygl, Mmp9, Haus8, Alox5, Ttn, Il6, Cpb1, Irgm1, Brca2, Gm17132, Gm2539, Clec4e, Apbb2, Cyp4f18, Mmp12, Ccl9,
Sh3pxd2b, Crem, GM28048, Fn1, Ighv8-8, Il2, Gm43302, Padi4, C5ar1, Bcl2, Speer1f, E030030I06Rik, Batf2, Osmr, Atp5me, Fgf11, Igtp, Cpa6, Ighv1-55, Gm21748, Cpm, Tnfrsf19, Tgtp2, AB124611, Ms4a4b,
Rsad2, Scin, Gm12185, Hdc, GM21897, Gm42927, Cxcl2, AC132444.6, Skap1, Serpina3g, Csf1, Mtus1, Cebpe, Gm42857, Igkv2-137, Ighv14-3, Ifi47, Trim6, Tmem176a, Cbx6, Gulp1, Cd14, Gm57858, Ifi211, Ighv1-71,
Nefh, Adtrp, Dntt, Fam184b, Gbp2, Hsd17b4, Fam229b, Celf3, Ca10, Mtm1, Acod1, Csf1r, GM21750, Ky, Greb1l, Phf14, Tgm2, Zfp964, Flrt1, Tlr13, Vcam1, Cd33, Itgae, Ifi204, Prc1,
Mcemp1, GM10801, Ier3, Ighv14-2, Gm17131, Vmn2r-ps114, Gm13722, Ces2b, Tgtp1, Mdm4-ps, Igkv4-53, Armc9, Myo18b, Flt4, 3110070M22Rik, Gls2, Ckb, Pbx4, Tshz3, Ahnak2, Abhd18, H60b, Cd300a, GM10717, Igkv6-25,
Stat1, Ca8, Gm5431, Clec12a, Stxbp4, Gin1, Gm42718, Syne1, Igsf3, Ccr8, Sfi1, Slc11a1, Gsg1l, Gbp7, Gbp4, GM21738, Hpse, Ppm1e, 9930111J21Rik1, Vezt, Il4, Tuba1a, Gm9794, Mamstr, Herc6,
Stmn1, Apool, Abca13, Maoa, Agap1, Kctd12b, Ptgs2, Igkv1-110, Ighv6-6, Irgm2, Cd300lf, GM21962, Akap12, Zmat1, Eif2ak2, Gm37102, GM10722, Trim12c, Tnfrsf17, F10, Nudt16, Arhgef18, Hs6st2, Fbxo17, Iigp1,
Nceh1, Serpine2, Xcl1, Igha, Gm42669, Rpl6l, GM21860, Gbp5, Cacna2d4, Ark2c, Ccdc121, BC094916, Ighv1-76, Emilin2, Il22, Mmp14, Zfp708, Clec4d, Cd177, Il21, Actn1, B4galnt4, Pcnx4, Uggt2, Serpina3f,
Atp1a2, 9930111J21Rik2, Ociad2, Ighv2-9-1, Tbx21, Gbp6, Pam, Rorc, Acsm2, Zfp791, Oas1a, Rassf2, Ccl20, Ighv1-72, Nbeal1, Syt15, Lipg, Cxcl9, Ssh1, TCTE3, Il1b, Nkd1, Gm9923, GM10721, Zbp1

Study: GSE109844
